# SE-81-RI20_1uM

Organism: Homo sapiens
Source: Harmonizome dataset NIBR DRUG-seq U2OS MoA Box Gene Expression Profiles
Set type: drug perturbation
Association: gene-drug perturbation associations by differential expression of gene following drug perturbation
Measurement: gene expression by RNA-seq

Dose=1uM (Novartis)

Increased expression (24):
GAPDH, RHOG, CDC20, KRT81, TRMT112, VTA1, CST3, TRIM56, PPDPF, NOP10, SNRPB, TMEM258, GADD45GIP1, PSMD12, PQBP1, CARM1, APRT, DENND10, MEA1, MCM4, BDKRB1, ENHO, APEH, SPANXN5

Decreased expression (68):
- MAGEA1 (MAGE family member A1)
- MAP1LC3B2 (microtubule associated protein 1 light chain 3 beta 2)
- DEDD (death effector domain containing)
- CBFB (core-binding factor subunit beta)
- NPM1 (nucleophosmin 1)
- AAGAB (alpha and gamma adaptin binding protein)
- NFIB (nuclear factor I B)
- EIF3I (eukaryotic translation initiation factor 3 subunit I)
- ATP1B1 (ATPase Na+/K+ transporting subunit beta 1)
- TOMM7 (translocase of outer mitochondrial membrane 7)
- RPL27 (ribosomal protein L27)
- ALKBH3 (alkB homolog 3, alpha-ketoglutarate dependent dioxygenase)
- RPL34 (ribosomal protein L34)
- RPS4X (ribosomal protein S4 X-linked)
- RPL9 (ribosomal protein L9)
- RPS12 (ribosomal protein S12)
- EEF1A1 (eukaryotic translation elongation factor 1 alpha 1)
- RPS23 (ribosomal protein S23)
- COPS9 (COP9 signalosome subunit 9)
- STMN1 (stathmin 1)
- RPS27A (ribosomal protein S27a)
- JPT1 (Jupiter microtubule associated homolog 1)
- TAF9 (TATA-box binding protein associated factor 9)
- THOC7 (THO complex subunit 7)
- OGFRL1 (opioid growth factor receptor like 1)
- RPS17 (ribosomal protein S17)
- RPL32 (ribosomal protein L32)
- ZKSCAN5 (zinc finger with KRAB and SCAN domains 5)
- FN3KRP (fructosamine 3 kinase related protein)
- RPL11 (ribosomal protein L11)
- RPS20 (ribosomal protein S20)
- RPL27A (ribosomal protein L27a)
- PKNOX1 (PBX/knotted 1 homeobox 1)
- EZH2 (enhancer of zeste 2 polycomb repressive complex 2 subunit)
- RPL23 (ribosomal protein L23)
- RSL24D1 (ribosomal L24 domain containing 1)
- GNPTAB (N-acetylglucosamine-1-phosphate transferase subunits alpha and beta)
- CTSC (cathepsin C)
- RAN (RAN, member RAS oncogene family)
- NBEAL1 (neurobeachin like 1)
- ENDOD1 (endonuclease domain containing 1)
- STOML2 (stomatin like 2)
- BRK1 (BRICK1 subunit of SCAR/WAVE actin nucleating complex)
- PPP4R3A (protein phosphatase 4 regulatory subunit 3A)
- RPL7A (ribosomal protein L7a)
- COMMD6 (COMM domain containing 6)
- SEC22A (SEC22 homolog A, vesicle trafficking protein)
- TNFAIP1 (TNF alpha induced protein 1)
- DDX60L (DExD/H-box 60 like)
- AURKA (aurora kinase A)
- SLC25A5 (solute carrier family 25 member 5)
- GNAS (GNAS complex locus)
- EGFLAM (EGF like, fibronectin type III and laminin G domains)
- CISD2 (CDGSH iron sulfur domain 2)
- UFSP2 (UFM1 specific peptidase 2)
- YIPF1 (Yip1 domain family member 1)
- ZNF48 (zinc finger protein 48)
- ZNF75A (zinc finger protein 75A)
- CCDC47 (coiled-coil domain containing 47)
- PRAME (PRAME nuclear receptor transcriptional regulator)
- PFDN1 (prefoldin subunit 1)
- RPS27L (ribosomal protein S27 like)
- SETDB1 (SET domain bifurcated histone lysine methyltransferase 1)
- MAGEA12 (MAGE family member A12)
- TMEM254 (transmembrane protein 254)
- GTF2H5 (general transcription factor IIH subunit 5)
- TMEM94 (transmembrane protein 94)
- CTR9 (CTR9 component of Paf1/RNA polymerase II complex)
